# CPC005 A375 6H-rhodomyrtoxin b-10.0

Organism: Homo sapiens
Source: Enrichr library LINCS L1000 Chem Pert
Set type: genes differentially expressed after treatment with a drug or compound
Resource: https://clue.io/

Up-regulated or higher (123):
ACTG1 ADAM11 ADCY2 ADCYAP1 ADH5 AKAP13 ANP32A AP2S1 APBA1 APBA3 AQP1 ARFGAP1 ARHGAP35 ARHGEF3 ASRGL1 ATP1A1 ATP2C1 ATXN10 AURKA BCL2L14 BTF3P11 C2CD2L C2CD5 C5 CACYBP
CAV2 CAV3 CBLL1 CCL25 CCR9 CD6 CDC40 CDH3 CDHR1 CDK10 CEP57 CEP76 CEP85 CERS4 CFH CLDN7 COPZ2 CPA4 CPD CTRB2 DCAF10 DNAH9 DPM2 DR1 DRD2
DTNA DYNC2LI1 ECEL1 ECM1 EIF1AX ELP3 EMC7 EPOR ERLIN1 EZH1 FAM149B1 FBXL12 FBXO11 GPD2 GREM2 GRID2 HAVCR1 HEATR1 HECW1 HEMK1 HIGD1B HIGD2A HLF HSD17B11 JPT2
JUN KANSL2 KIF5C KNL1 MAIP1 MAP1A MAP2K2 MEIS3P1 MNAT1 MT1G MTMR7 NBR1 NCR3 NOTCH1 PANK3 PAWR PCDH7 PKDREJ PKP3 PLCE1 PLP1 PLS3 PLXDC1 PPARG PPIL2
PRKAG2 PSMA7 PTK2B RC3H2 RHOV RPL28 SLC25A6 SLC27A3 SLC30A10 SMC1A SNCA SOD2 SRC SRGN STXBP2 TCERG1 THAP11 TRIM13 TSPOAP1 UBE2C UBQLN2 YJU2 ZNF16

Down-regulated or lower (59):
ALDOA, WASHC3, NOX1, NOP14-AS1, GABRR2, NUP188, PDE4DIP, APOA1, CACNB1, DCAF8, OLFML2B, ZBTB35, FN1, CYP21A2, ANKRD12, PTPN13, ENPP1, CNR1, TIMM22, ADRA1A, KEAP1, HOXD10, CDC40, SMC4, KLHL27,
DNTTIP2, TMEM230, SINHCAF, KLHL35, BTD, JMJD7, NR4A2, CD163, ITM2B, CLOCK, NALF2, GRM8, UBE3C, AAK1, KDM3A, APMAP, IKZF1, COX7C, HLA-DRA, ATP5MJ, ATRN, ABHD6, PPID, HRH3, FKBP1A,
STAMBP, CREBL2, ATP6V1D, PTMA, API5, ABCA5, WNT7A, CTSD, CDC14B
